BRD-K79390395_-666_A375_6.0_h_10.0_um
Homo sapiens, Harmonizome dataset LINCS L1000 CMAP Signatures of Differentially Expressed Genes for Small Molecules

Set type: small molecule perturbation
Association: gene-small molecule associations by differential expression of gene following small molecule perturbation
Measurement: gene expression by L1000 assay

Increased expression (120):
- FXYD6 (FXYD domain containing ion transport regulator 6)
- FHL2 (four and a half LIM domains 2)
- HLA-DQA1 (major histocompatibility complex, class II, DQ alpha 1)
- SOCS2 (suppressor of cytokine signaling 2)
- ORM1 (orosomucoid 1)
- DCN (decorin)
- DLK1 (delta like non-canonical Notch ligand 1)
- COL11A1 (collagen type XI alpha 1 chain)
- CLGN (calmegin)
- LCN2 (lipocalin 2)
- GREM1 (gremlin 1, DAN family BMP antagonist)
- CA2 (carbonic anhydrase 2)
- S100A9 (S100 calcium binding protein A9)
- MT1M (metallothionein 1M)
- NUPR1 (nuclear protein 1, transcriptional regulator)
- SERPINH1 (serpin family H member 1)
- TXNRD1 (thioredoxin reductase 1)
- DDIT4 (DNA damage inducible transcript 4)
- MMP1 (matrix metallopeptidase 1)
- MEG3 (maternally expressed 3)
- GADD45B (growth arrest and DNA damage inducible beta)
- MMP9 (matrix metallopeptidase 9)
- ARHGEF2 (Rho/Rac guanine nucleotide exchange factor 2)
- BEX1 (brain expressed X-linked 1)
- MT1F (metallothionein 1F)
- XIST (X inactive specific transcript)
- RGS2 (regulator of G protein signaling 2)
- IL17RB (interleukin 17 receptor B)
- COL6A2 (collagen type VI alpha 2 chain)
- COLEC12 (collectin subfamily member 12)
- MMP3 (matrix metallopeptidase 3)
- ZNF331 (zinc finger protein 331)
- HSPA1A (heat shock protein family A (Hsp70) member 1A)
- IGHMBP2 (immunoglobulin mu DNA binding protein 2)
- PNRC1 (proline rich nuclear receptor coactivator 1)
- COL1A1 (collagen type I alpha 1 chain)
- SQSTM1 (sequestosome 1)
- NEK3 (NIMA related kinase 3)
- MAN2A1 (mannosidase alpha class 2A member 1)
- EGR1 (early growth response 1)
- VEGFA (vascular endothelial growth factor A)
- S100A8 (S100 calcium binding protein A8)
- XBP1 (X-box binding protein 1)
- RARRES2 (retinoic acid receptor responder 2)
- ADIRF (adipogenesis regulatory factor)
- CBS (cystathionine beta-synthase)
- SLC2A3 (solute carrier family 2 member 3)
- DOK5 (docking protein 5)
- DUSP1 (dual specificity phosphatase 1)
- HSPA6 (heat shock protein family A (Hsp70) member 6)
- DTNA (dystrobrevin alpha)
- PADI2 (peptidyl arginine deiminase 2)
- ATF3 (activating transcription factor 3)
- NR4A3 (nuclear receptor subfamily 4 group A member 3)
- STC2 (stanniocalcin 2)
- THBS2 (thrombospondin 2)
- CHI3L1 (chitinase 3 like 1)
- CXCL2 (C-X-C motif chemokine ligand 2)
- HERPUD1 (homocysteine inducible ER protein with ubiquitin like domain 1)
- PDGFRA (platelet derived growth factor receptor alpha)
- HMOX1 (heme oxygenase 1)
- SOD2 (superoxide dismutase 2)
- MXI1 (MAX interactor 1, dimerization protein)
- ZFP36 (ZFP36 zinc finger CCCH-type)
- NR4A1 (nuclear receptor subfamily 4 group A member 1)
- DNAJB9 (DnaJ heat shock protein family (Hsp40) member B9)
- DEPP1 (DEPP autophagy regulator 1)
- PTP4A1 (protein tyrosine phosphatase 4A1)
- PEG3 (paternally expressed 3)
- TF (transferrin)
- HSPD1 (heat shock protein family D (Hsp60) member 1)
- PDE4DIP (phosphodiesterase 4D interacting protein)
- IER5 (immediate early response 5)
- ASNS (asparagine synthetase (glutamine-hydrolyzing))
- IGFBP5 (insulin like growth factor binding protein 5)
- FTH1 (ferritin heavy chain 1)
- BTG2 (BTG anti-proliferation factor 2)
- KLHL24 (kelch like family member 24)
- SERPINA1 (serpin family A member 1)
- ARC (activity regulated cytoskeleton associated protein)
- IFRD1 (interferon related developmental regulator 1)
- RGS16 (regulator of G protein signaling 16)
- DDAH1 (dimethylarginine dimethylaminohydrolase 1)
- CDKN1A (cyclin dependent kinase inhibitor 1A)
- 1060P11.3
- CEBPB (CCAAT enhancer binding protein beta)
- PPP1R15A (protein phosphatase 1 regulatory subunit 15A)
- AEBP1 (AE binding protein 1)
- BGN (biglycan)
- EPHX1 (epoxide hydrolase 1)
- PTPRD (protein tyrosine phosphatase receptor type D)
- RABGAP1L (RAB GTPase activating protein 1 like)
- PRKAR2B (protein kinase cAMP-dependent type II regulatory subunit beta)
- FOS (Fos proto-oncogene, AP-1 transcription factor subunit)
- PLOD2 (procollagen-lysine,2-oxoglutarate 5-dioxygenase 2)
- KRT19 (keratin 19)
- LGR5 (leucine rich repeat containing G protein-coupled receptor 5)
- MMP12 (matrix metallopeptidase 12)
- DNAJB4 (DnaJ heat shock protein family (Hsp40) member B4)
- TMEM176B (transmembrane protein 176B)
- HSP90AB1 (heat shock protein 90 alpha family class B member 1)
- DDIT3 (DNA damage inducible transcript 3)
- FOSB (FosB proto-oncogene, AP-1 transcription factor subunit)
- HSPH1 (heat shock protein family H (Hsp110) member 1)
- CD83 (CD83 molecule)
- SAT1 (spermidine/spermine N1-acetyltransferase 1)
- UGDH (UDP-glucose 6-dehydrogenase)
- GLUL (glutamate-ammonia ligase)
- GADD45A (growth arrest and DNA damage inducible alpha)
- NDRG1 (N-myc downstream regulated 1)
- GAS6 (growth arrest specific 6)
- RUBCNL (rubicon like autophagy enhancer)
- JUN (Jun proto-oncogene, AP-1 transcription factor subunit)
- TP53BP2 (tumor protein p53 binding protein 2)
- LMO3 (LIM domain only 3)
- CXCL8 (C-X-C motif chemokine ligand 8)
- SCG5 (secretogranin V)
- JUNB (JunB proto-oncogene, AP-1 transcription factor subunit)
- LRRC15 (leucine rich repeat containing 15)
- DNAJB1 (DnaJ heat shock protein family (Hsp40) member B1)

Decreased expression (97):
- LGALS3BP (galectin 3 binding protein)
- CD58 (CD58 molecule)
- CCND1 (cyclin D1)
- ERBB3 (erb-b2 receptor tyrosine kinase 3)
- LGR4 (leucine rich repeat containing G protein-coupled receptor 4)
- IGSF3 (immunoglobulin superfamily member 3)
- CNPY2 (canopy FGF signaling regulator 2)
- RBM47 (RNA binding motif protein 47)
- TM4SF1 (transmembrane 4 L six family member 1)
- CTSC (cathepsin C)
- CYTL1 (cytokine like 1)
- TOP2A (DNA topoisomerase II alpha)
- WWTR1 (WW domain containing transcription regulator 1)
- APMAP (adipocyte plasma membrane associated protein)
- KIF2C (kinesin family member 2C)
- HOXB7 (homeobox B7)
- DDX52 (DExD-box helicase 52)
- FASTKD3 (FASTK mitochondrial RNA regulator 3)
- PRPF4 (pre-mRNA splicing tri-snRNP complex factor PRPF4)
- SKIC8 (SKI8 subunit of superkiller complex)
- SLC39A8 (solute carrier family 39 member 8)
- EXOSC7 (exosome component 7)
- BAD (BCL2 associated agonist of cell death)
- HOXA10 (homeobox A10)
- HPGD (15-hydroxyprostaglandin dehydrogenase)
- CDKN1B (cyclin dependent kinase inhibitor 1B)
- AGTR1 (angiotensin II receptor type 1)
- FABP4 (fatty acid binding protein 4)
- NAT1 (N-acetyltransferase 1)
- TRAPPC3 (trafficking protein particle complex subunit 3)
- SCNN1A (sodium channel epithelial 1 subunit alpha)
- MET (MET proto-oncogene, receptor tyrosine kinase)
- METRN (meteorin, glial cell differentiation regulator)
- SUV39H1 (SUV39H1 histone lysine methyltransferase)
- SNRPB (small nuclear ribonucleoprotein polypeptides B and B1)
- PCNA (proliferating cell nuclear antigen)
- ANXA3 (annexin A3)
- DUSP4 (dual specificity phosphatase 4)
- CENPA (centromere protein A)
- CDK1 (cyclin dependent kinase 1)
- DLGAP5 (DLG associated protein 5)
- MAGEA6 (MAGE family member A6)
- SCAND1 (SCAN domain containing 1)
- AURKA (aurora kinase A)
- PRPS1 (phosphoribosyl pyrophosphate synthetase 1)
- RPS6KA1 (ribosomal protein S6 kinase A1)
- ITPRID2 (ITPR interacting domain containing 2)
- CD59 (CD59 molecule (CD59 blood group))
- PTPN13 (protein tyrosine phosphatase non-receptor type 13)
- TBC1D8 (TBC1 domain family member 8)
- CXCL14 (C-X-C motif chemokine ligand 14)
- LAMC1 (laminin subunit gamma 1)
- PLK1 (polo like kinase 1)
- ALDH1A3 (aldehyde dehydrogenase 1 family member A3)
- CBR3 (carbonyl reductase 3)
- UQCRFS1 (ubiquinol-cytochrome c reductase, Rieske iron-sulfur polypeptide 1)
- BIRC5 (baculoviral IAP repeat containing 5)
- CSGALNACT1 (chondroitin sulfate N-acetylgalactosaminyltransferase 1)
- HOXC6 (homeobox C6)
- FLRT3 (fibronectin leucine rich transmembrane protein 3)
- GRWD1 (glutamate rich WD repeat containing 1)
- PRSS23 (serine protease 23)
- PCBP4 (poly(rC) binding protein 4)
- MAGEA3 (MAGE family member A3)
- RIN2 (Ras and Rab interactor 2)
- PPARG (peroxisome proliferator activated receptor gamma)
- PHLDA1 (pleckstrin homology like domain family A member 1)
- CCNF (cyclin F)
- ALDH1A1 (aldehyde dehydrogenase 1 family member A1)
- IGF1R (insulin like growth factor 1 receptor)
- CDC42 (cell division cycle 42)
- CDC20 (cell division cycle 20)
- IER3 (immediate early response 3)
- BUB1 (BUB1 mitotic checkpoint serine/threonine kinase)
- TGFBR2 (transforming growth factor beta receptor 2)
- SNRPB2 (small nuclear ribonucleoprotein polypeptide B2)
- DKK1 (dickkopf Wnt signaling pathway inhibitor 1)
- FZD7 (frizzled class receptor 7)
- TCN1 (transcobalamin 1)
- USP22 (ubiquitin specific peptidase 22)
- CDC25B (cell division cycle 25B)
- TFAP2C (transcription factor AP-2 gamma)
- ICMT (isoprenylcysteine carboxyl methyltransferase)
- SERPINE2 (serpin family E member 2)
- CEMIP2 (cell migration inducing hyaluronidase 2)
- KRT10 (keratin 10)
- NUP62 (nucleoporin 62)
- POP4 (POP4 ribonuclease P/MRP subunit)
- KIF20A (kinesin family member 20A)
- CCNA2 (cyclin A2)
- ABHD10 (abhydrolase domain containing 10, depalmitoylase)
- LGALS1 (galectin 1)
- PPA2 (inorganic pyrophosphatase 2)
- TMX4 (thioredoxin related transmembrane protein 4)
- NRP1 (neuropilin 1)
- COL4A2 (collagen type IV alpha 2 chain)
- TUBA4A (tubulin alpha 4a)
